# CPC012 PC3 6H-BRD-K32485462-10.0

Organism: Homo sapiens
Source: Enrichr library LINCS L1000 Chem Pert
Set type: genes differentially expressed after treatment with a drug or compound
Resource: https://clue.io/

Up-regulated or higher (32):
- ACOX3 (acyl-CoA oxidase 3, pristanoyl)
- APOE (apolipoprotein E)
- ARHGAP28 (Rho GTPase activating protein 28)
- ATF2 (activating transcription factor 2)
- ATP8A1 (ATPase phospholipid transporting 8A1)
- BHLHE40 (basic helix-loop-helix family member e40)
- BIRC2 (baculoviral IAP repeat containing 2)
- C1QA (complement C1q A chain)
- C1QB (complement C1q B chain)
- CA12 (carbonic anhydrase 12)
- CBFA2T2 (CBFA2/RUNX1 partner transcriptional co-repressor 2)
- CCKBR (cholecystokinin B receptor)
- CHRDL1 (chordin like 1)
- CUL5 (cullin 5)
- DCAF6 (DDB1 and CUL4 associated factor 6)
- DSG2 (desmoglein 2)
- DST (dystonin)
- GABBR2 (gamma-aminobutyric acid type B receptor subunit 2)
- GABRA6 (gamma-aminobutyric acid type A receptor subunit alpha6)
- GRM1 (glutamate metabotropic receptor 1)
- GTF2I (general transcription factor IIi)
- IDH3A (isocitrate dehydrogenase (NAD(+)) 3 catalytic subunit alpha)
- IKBKB (inhibitor of nuclear factor kappa B kinase subunit beta)
- IKBKE (inhibitor of nuclear factor kappa B kinase subunit epsilon)
- MTERF3 (mitochondrial transcription termination factor 3)
- NOTCH1 (notch receptor 1)
- OXSM (3-oxoacyl-ACP synthase, mitochondrial)
- P2RY14 (purinergic receptor P2Y14)
- P2RY2 (purinergic receptor P2Y2)
- PAGR1 (PAXIP1 associated glutamate rich protein 1)
- RAP1GAP (RAP1 GTPase activating protein)
- STUM (stum, mechanosensory transduction mediator homolog)

Down-regulated or lower (13):
AOX1, TMCO1, EHD1, TRPM3, HOXA10, KCNJ12, ART3, B4GALT4, BDH2, FAM174B, KCNA2, ALDH3A2, NALF2
